# Proteogenomic Characterization Early-Onset Gastric GSE122401 1

Organism: Homo sapiens
Source: Enrichr library RNAseq Automatic GEO Signatures Human
Set type: genes differentially expressed between conditions of a GEO RNA-seq study

Up-regulated or higher (249):
ABCA1, ACAN, ADAMTS12, ADAMTS14, ADAMTS2, ADCY3, ADO, AGPS, AJUBA, ANGPT2, ANOS1, ANTXR1, AP3M2, ARHGAP39, ARL9, ASPN, ATP1B3, ATP6V1B2, ATP6V1C1, BGN, BICC1, BIRC7, BMP1, BST1, CALHM5,
CBX2, CCN4, CCR8, CD276, CDH11, CEMIP, CGAS, CHST1, CHSY3, CLDN1, CLDN4, CLDN7, CLEC5A, CMTM3, COL11A1, COL12A1, COL18A1, COL1A1, COL1A2, COL3A1, COL4A1, COL4A2, COL5A2, COL6A3, COL8A1,
COLGALT1, CPT1C, CPXM1, CPZ, CRISPLD1, CTHRC1, CTSB, CTSK, CTSL, CTTNBP2NL, CYP19A1, CYP2B6, DCAF13, DCLK3, DGKH, DKK2, DLEU7, DOK5, DUXAP9, E2F3, ECEL1, EEIG2, EFNA2, ELK1, ENC1,
EPHB1, EPHB2, ESM1, EVA1A, F2R, FAP, FAR2, FCGR2A, FEZF1, FJX1, FKBP10, FOXD2, FOXS1, FSCN1, FSTL1, GABRD, GASK1B, GGT5, GJB5, GNPDA1, GPNMB, GPX8, GRIN2D, GUCY1A2, GUCY1B2,
HAVCR2, HEPH, HES2, HEYL, HKDC1, HNRNPA1P21, HOXA10, HOXA11, HOXA13, HOXB7, HOXB9, HOXC10, HOXC11, HOXC6, HOXC8, HOXC9, HPSE, HRH1, HS3ST2, HTRA3, IER5L, IGFBP7, ILDR1, INHBA, ITGB8,
KIAA0930, KRT17, LIF, LIPG, LOX, LPGAT1, LRFN4, LRRC32, LUM, LZTS1, MAST2, MDFI, MEST, MEX3A, MFAP2, MFHAS1, MMP14, MSR1, MSX1, MTHFD1L, MYO1B, MYOM3, NBN, NECTIN1, NID2,
NNMT, NOD1, NOTCH3, NOX4, NR5A2, NRP1, NUDCD1, OLFML2B, ONECUT2, OSGIN2, OSMR, OSR2, OXTR, P4HA3, PACC1, PALB2, PDGFRB, PGF, PGM2, PGM2L1, PKD2L1, PLA2G7, PLAU, PLBD2, PLOD3,
PLPPR4, PLXDC2, PLXNA1, PMCH, PMEPA1, PODXL, POGLUT2, PON2, PRND, PRRX1, PTPN12, RAB31, RAI14, RAP2A, RCN1, RCN3, RIPK2, RNF24, RP1-4G17.5, RP11-486A14.1, RPLP0P2, S100A3, SALL4, SDS, SEMA6B,
SEPTIN11, SERPINE1, SERPINH1, SFRP4, SH2B3, SHD, SIGLEC9, SLC25A32, SLC36A1, SLC38A6, SLC39A10, SNX8, SPARC, SPHK1, SPON2, SPRED3, SRPX2, STEAP1, STK3, STRA6, STX6, SULF1, SULF2, TEAD4, TFAP2A,
TGIF1, THBS2, THY1, TIMP1, TINAG, TMEM26, TMT1B, TNFRSF10B, TNFRSF12A, TNFSF9, TREM2, TTL, TTYH3, TUBA5P, TUBB3, UBE2D1, UBFD1, UNC93A, UPP1, USP31, VCAN, WNT2, XPR1, YEATS2

Down-regulated or lower (250):
ABC13-47488600E17.1, ABCC5, ABCC8, AC213203.1, ACACB, ACADL, ACO2, ACOX3, ACSM1, ACSS1, ACTL6B, ADAMTS13, ADGRG2, ADH7, ADHFE1, ADRB2, AKR1C1, AKR1C2, ALAD, ALDH6A1, AMT, APLP1, APOBEC2, ARHGDIG, ARHGEF37,
ATP4A, ATP4B, ATP9B, ATXN7L3B, B3GAT1, BAIAP2, BEX1, BEX2, BHMT, BMP5, C16orf89, C22orf23, CA4, CACNA2D2, CAMK2B, CARNS1, CBLIF, CCDC160, CCKAR, CCKBR, CDH22, CEP85L, CH17-13I23.2, CHAD, CHGA,
CHRM1, CIRBP, CITED2, CKB, CLCNKA, CNTFR, CNTN3, COBLL1, CPLX2, CRPPA, CRY2, CT62, CTB-50L17.14, CTXND1, CUX2, CWH43, CXCL17, CYB5R1, CYFIP2, CYP2AB1P, CYSTM1, DDX19B, DGKD, DGLUCY, DHRS7,
DHTKD1, DISP1, DMRTA1, DMRTC1B, DNAJC4, DNER, DRD5P1, DRD5P2, EEF1A2, ELL2, ELOA, EMILIN3, ENAM, ENHO, ENPP6, EPS15L1, ERO1B, ESRRG, FAHD2B, FAM117A, FAM135B, FAM153B, FBXL13, FBXW4, FICD,
FMO6P, FUT9, GAMT, GCNT4, GKN1, GKN2, GLUL, GNG7, GNMT, GOLGA2P7, GPR155, GPRC5C, GPT2, GPX3, GRIA3, GRIA4, GSTM2, HK1, HOMER2, HPGD, HS6ST3, HSD17B8, HTR1E, HYAL1, IGSF3,
INSIG1, IRS4, KANK4, KAT2B, KAZALD1, KCNE2, KCNJ15, KCNMB2, KCTD8, KIF1A, KLF15, KLHDC2, KRT89P, LDHD, LGALS9B, LGALS9C, LHFPL4, LIFR, LINGO2, MAGI1, MAGI3, MAGIX, MAL, MAP7D2, MICALL1,
MINDY1, MST1L, MYRIP, MYZAP, NCAM1, NFE2L2, NFYC, NPY, NRG4, NSG1, NTN4, NUCB2, PABPC4, PAIP2B, PAK5, PCSK2, PDGFD, PDIA2, PEBP4, PGA5, PHYHD1, PLCXD3, PLEKHH3, PLIN5, PM20D1,
PNPLA7, PRDM16, PTGDR2, PTPRZ1, PWWP3B, RAB27A, RAB3D, RAP1GAP2, RCAN3, RDH12, RECQL5, RGL3, RGMB, RGS7, RNASE1, RNF112, RPS6KA6, SCG3, SCNN1B, SCNN1G, SCTR, SEC14L5, SELENBP1, SEMA3B, SERHL2,
SERTAD4BP, SERTM1, SFTPD, SH3GL2, SHISA6, SIDT2, SIK2, SLC25A4, SLC25A42, SLC26A7, SLC38A3, SLC44A2, SLC5A5, SLC60A1, SLC7A8, SLC9A4, SMIM1, SMIM10L2A, SMIM5, SOSTDC1, SPINK7, SREBF2, SST, ST8SIA3, STK32B,
SUCLG2, SUSD4, SYT10, TADA2B, TDH, TENT5C, TMCO4, TMEM116, TMEM220, TMEM38A, TMT1A, TPCN2, TXNRD2, UBE2QL1, UBL3, UMAD1, UNC5D, UNC79, VSTM2A, WDTC1, XKR8, XYLT2, ZBTB22, ZDHHC22, ZNF662

Study: GSE122401
